Organism: Homo sapiens
Source: Enrichr library LINCS L1000 Chem Pert
Set type: genes differentially expressed after treatment with a drug or compound
Resource: https://clue.io/

Up-regulated or higher (137):
- NEAT1 (nuclear paraspeckle assembly transcript 1)
- CEBPA (CCAAT enhancer binding protein alpha)
- FA2H (fatty acid 2-hydroxylase)
- ANKRD36B (ankyrin repeat domain 36B)
- PKD1P1 (polycystin 1, transient receptor potential channel interacting pseudogene 1)
- RELB (RELB proto-oncogene, NF-kB subunit)
- ALG13 (ALG13 UDP-N-acetylglucosaminyltransferase subunit)
- RBKS (ribokinase)
- KDM5B (lysine demethylase 5B)
- SLC25A6 (solute carrier family 25 member 6)
- TSC22D3 (TSC22 domain family member 3)
- HSP90AB1 (heat shock protein 90 alpha family class B member 1)
- SAMD4A (sterile alpha motif domain containing 4A)
- GRN (granulin precursor)
- CTSW (cathepsin W)
- CD55 (CD55 molecule (Cromer blood group))
- SOX4 (SRY-box transcription factor 4)
- AMDHD2 (amidohydrolase domain containing 2)
- TM4SF4 (transmembrane 4 L six family member 4)
- AGR2 (anterior gradient 2, protein disulphide isomerase family member)
- TNFAIP2 (TNF alpha induced protein 2)
- WDR13 (WD repeat domain 13)
- ASAH1 (N-acylsphingosine amidohydrolase 1)
- ETHE1 (ETHE1 persulfide dioxygenase)
- DDX17 (DEAD-box helicase 17)
- GOLGA8A (golgin A8 family member A)
- BHLHE41 (basic helix-loop-helix family member e41)
- ITPR3 (inositol 1,4,5-trisphosphate receptor type 3)
- STX1A (syntaxin 1A)
- CYTH1 (cytohesin 1)
- EPAS1 (endothelial PAS domain protein 1)
- ABCC3 (ATP binding cassette subfamily C member 3)
- BEX3 (brain expressed X-linked 3)
- SNHG32 (small nucleolar RNA host gene 32)
- SULT1C2 (sulfotransferase family 1C member 2)
- PGLS (6-phosphogluconolactonase)
- PAPSS2 (3'-phosphoadenosine 5'-phosphosulfate synthase 2)
- MGLL (monoglyceride lipase)
- TMEM63A (transmembrane protein 63A)
- NOTCH2NLA (notch 2 N-terminal like A)
- IL2RG (interleukin 2 receptor subunit gamma)
- TCEAL4 (transcription elongation factor A like 4)
- GSE1 (Gse1 coiled-coil protein)
- MAFF (MAF bZIP transcription factor F)
- KLF6 (KLF transcription factor 6)
- IRS1 (insulin receptor substrate 1)
- H2AC6 (H2A clustered histone 6)
- VAT1 (vesicle amine transport 1)
- SEMA3C (semaphorin 3C)
- LETMD1 (LETM1 domain containing 1)
- KLF5 (KLF transcription factor 5)
- SLC16A6 (solute carrier family 16 member 6)
- JADE2 (jade family PHD finger 2)
- WDR45 (WD repeat domain 45)
- PPBP (pro-platelet basic protein)
- GPNMB (glycoprotein nmb)
- MZF1 (myeloid zinc finger 1)
- GOLGA8B (golgin A8 family member B)
- OSBPL1A (oxysterol binding protein like 1A)
- CCNG2 (cyclin G2)
- IGF1R (insulin like growth factor 1 receptor)
- NOP53 (NOP53 ribosome biogenesis factor)
- BTBD3 (BTB domain containing 3)
- MET (MET proto-oncogene, receptor tyrosine kinase)
- SERPINE1 (serpin family E member 1)
- SLC39A14 (solute carrier family 39 member 14)
- CYP1B1 (cytochrome P450 family 1 subfamily B member 1)
- ANXA3 (annexin A3)
- PDGFC (platelet derived growth factor C)
- BTF3 (basic transcription factor 3)
- EIF3A (eukaryotic translation initiation factor 3 subunit A)
- LINC00342 (long independently transcribed non-coding RNA 342)
- ACTA2 (actin alpha 2, smooth muscle)
- LOC399491
- AMIGO2 (adhesion molecule with Ig like domain 2)
- RBM34 (RNA binding motif protein 34)
- EGFR (epidermal growth factor receptor)
- TOMM20 (translocase of outer mitochondrial membrane 20)
- CAMLG (calcium modulating ligand)
- SPATA20 (spermatogenesis associated 20)
- RAB32 (RAB32, member RAS oncogene family)
- CTSA (cathepsin A)
- ENPP2 (ectonucleotide pyrophosphatase/phosphodiesterase 2)
- BEX1 (brain expressed X-linked 1)
- MNT (MAX network transcriptional repressor)
- GALC (galactosylceramidase)
- LGALS3 (galectin 3)
- RRAGD (Ras related GTP binding D)
- CHGB (chromogranin B)
- EIF4B (eukaryotic translation initiation factor 4B)
- IDS (iduronate 2-sulfatase)
- NPIPB3 (nuclear pore complex interacting protein family member B3)
- MXI1 (MAX interactor 1, dimerization protein)
- GSPT2 (G1 to S phase transition 2)
- TTC3 (tetratricopeptide repeat domain 3)
- KCNN4 (potassium calcium-activated channel subfamily N member 4)
- NPIPA1 (nuclear pore complex interacting protein family member A1)
- SPOCK1 (SPARC (osteonectin), cwcv and kazal like domains proteoglycan 1)
- DAPK1 (death associated protein kinase 1)
- ELOVL4 (ELOVL fatty acid elongase 4)
- EGR2 (early growth response 2)
- ABCC1 (ATP binding cassette subfamily C member 1 (ABCC1 blood group))
- RAB9A (RAB9A, member RAS oncogene family)
- SNAP25 (synaptosome associated protein 25)
- OPTN (optineurin)
- VDAC1 (voltage dependent anion channel 1)
- ZNF277 (zinc finger protein 277)
- IGBP1 (immunoglobulin binding protein 1)
- RPL22 (ribosomal protein L22)
- NPC1 (NPC intracellular cholesterol transporter 1)
- GSDME (gasdermin E)
- SERPINB6 (serpin family B member 6)
- LOC100272216
- FOLR1 (folate receptor alpha)
- RIOK3 (RIO kinase 3)
- EIF3L (eukaryotic translation initiation factor 3 subunit L)
- ABCG1 (ATP binding cassette subfamily G member 1)
- RSRP1 (arginine and serine rich protein 1)
- OGT (O-linked N-acetylglucosamine (GlcNAc) transferase)
- PLCB4 (phospholipase C beta 4)
- DUSP4 (dual specificity phosphatase 4)
- TM4SF1 (transmembrane 4 L six family member 1)
- ATP9A (ATPase phospholipid transporting 9A)
- MARCKS (myristoylated alanine rich protein kinase C substrate)
- IMPDH2 (inosine monophosphate dehydrogenase 2)
- GPR137B (G protein-coupled receptor 137B)
- HEBP1 (heme binding protein 1)
- GOLGA8H (golgin A8 family member H)
- CD44 (CD44 molecule (IN blood group))
- ANXA4 (annexin A4)
- STEAP3 (STEAP3 metalloreductase)
- TPP1 (tripeptidyl peptidase 1)
- CIRBP (cold inducible RNA binding protein)
- HNMT (histamine N-methyltransferase)
- TMEM135 (transmembrane protein 135)
- ATP8A1 (ATPase phospholipid transporting 8A1)
- POLR1D (RNA polymerase I and III subunit D)

Down-regulated or lower (160):
MT1E, MYCBP, LMNB1, RPA2, AURKA, NCAPH, HMMR, MCM3, KRT5, RAD54B, ACAT2, SMC2, FEN1, POLE2, GINS2, CENPA, PTTG1, TTK, TIMELESS, CENPN, KIF20A, DTL, TFDP1, MCM6, KRT13,
MCM5, CDC25A, MCM2, OIP5, PHGDH, PCP4, PBK, APOBEC3B, PEG10, CDK1, ITM2A, CNN3, PCLAF, SLC1A4, RRM2, TPX2, MCAM, NCAPG, KIF14, MAD2L1, GINS3, CDCA3, BIRC5, RAD51, PTGDS,
CEP55, NUSAP1, NCAPG2, CSRP2, ASPM, LRIG1, GGH, KIF15, POLE3, H2AX, TMPO, CKS1B, TYMS, NAT1, TRIP13, RAD51AP1, CDC6, DNMT1, MYBL2, E2F8, H4C3, FANCI, RACGAP1, FOXM1, PRIM1,
HAT1, RAD51C, SNRNP25, VRK1, IGL, TUBG1, ORC6, DPT, YKT6, CDC7, CXCL14, PSRC1, HSPA14, CSTA, IGKC, RFC5, RPA3, RFC3, RNASEH2A, ASF1B, SPC25, BUB1B, PRC1, CCNB2, CENPF,
PRDX2, AURKB, PSAT1, PRPF4, DHCR24, KRT4, ATAD2, ESPL1, CDKN3, NDC80, NEK2, HMGCS1, CCL2, DLGAP5, KIF4A, LBR, TACC3, MCM10, BRCA1, CENPE, NCAPD3, CRABP2, ECT2, MCM4, BUB1,
BCHE, SKP2, SDC2, EZH2, SPARC, MKI67, LTF, SCGB1D2, POLA2, KIF11, GINS1, SMAD1, PLK4, CDC20, ZWILCH, USP1, DSCC1, ARG2, ANP32E, CALR, MELK, KIF18B, MRPL13, UBE2C, BTG3,
CDK2, TK1, CCNA2, MIS18A, SNRPA1, SHCBP1, EMP2, CENPU, RFC4, ZWINT

Set: LJP006 A549 24H-WYE-125132-10
